Gene list: BC-33-BM51_0.01uM
Species: Homo sapiens
Database: Harmonizome dataset NIBR DRUG-seq U2OS MoA Box Gene Expression Profiles
Description: Dose=0.01uM, 5-fluoro-2-(2-fluoro-4-methylsulfanylanilino)-N-[(2S)-2-hydroxypropoxy]-1-methyl-6-oxopyridine-3-carboxamide, Mitogen-Activated Protein (MAP) Kinase Kinase (MEK) Inhibitors;Inhibitors of Signal Transduction Pathways targeting MAP2K7 (Novartis, 16666652)
Link: https://pubchem.ncbi.nlm.nih.gov/compound/16666652
Set type: drug perturbation
Association: gene-drug perturbation associations by differential expression of gene following drug perturbation
Measurement: gene expression by RNA-seq

Increased expression (1):
- MYL6 (myosin light chain 6)
